Gene set: BRD-K07303502_Arachidonyl trifluoro-methyl ketone_HCC515_6.0_h_80.0_um
Species: Homo sapiens
Database: Harmonizome dataset LINCS L1000 CMAP Signatures of Differentially Expressed Genes for Small Molecules
Set type: small molecule perturbation
Association: gene-small molecule associations by differential expression of gene following small molecule perturbation
Measurement: gene expression by L1000 assay

Increased expression (65):
1060P11.3, ABHD4, ADM, AHSA1, AKR1B10, AKR1C2, ANK3, ARHGEF2, ASNS, ATF3, CACYBP, CBR3, CHAC1, CHORDC1, CLU, CTH, DDIT3, DDX3Y, DNAJA1, DNAJB1, DNAJB4, EGR1, EGR3, FOSL1, FXR1,
GCLM, GULP1, HERPUD1, HMOX1, HSP90AA1, HSP90AB1, HSPA1A, HSPA6, HSPA8, HSPD1, HSPE1, HSPH1, IFRD1, JMJD6, JUN, KDM5D, KRT19, MAP1LC3B, ME1, MGAM, NEFL, NQO1, OSER1, PIR, PMAIP1,
PPP1R15A, RUBCNL, SERPINH1, SLC2A3, SLC7A11, SQSTM1, STAM, STC2, SULT1A1, TBPL1, TKT, TPD52L1, TSPAN13, TXNRD1, UGDH

Decreased expression (53):
- GAS1 (growth arrest specific 1)
- ARHGDIB (Rho GDP dissociation inhibitor beta)
- KCTD12 (potassium channel tetramerization domain containing 12)
- LGALS1 (galectin 1)
- DERA (deoxyribose-phosphate aldolase)
- ADARB1 (adenosine deaminase RNA specific B1)
- TSPAN12 (tetraspanin 12)
- RAMP1 (receptor activity modifying protein 1)
- THBS1 (thrombospondin 1)
- FGFR3 (fibroblast growth factor receptor 3)
- TSPAN8 (tetraspanin 8)
- COL4A5 (collagen type IV alpha 5 chain)
- TRD (T cell receptor delta locus)
- CP (ceruloplasmin)
- CHGB (chromogranin B)
- CCL2 (C-C motif chemokine ligand 2)
- MEIS1 (Meis homeobox 1)
- ST6GAL1 (ST6 beta-galactoside alpha-2,6-sialyltransferase 1)
- RRS1 (regulator of ribosome synthesis 1)
- PDLIM3 (PDZ and LIM domain 3)
- PBX1 (PBX homeobox 1)
- NFIB (nuclear factor I B)
- TGM2 (transglutaminase 2)
- IGFBP3 (insulin like growth factor binding protein 3)
- CEBPD (CCAAT enhancer binding protein delta)
- TFRC (transferrin receptor)
- ATF5 (activating transcription factor 5)
- SERPINE2 (serpin family E member 2)
- GREM1 (gremlin 1, DAN family BMP antagonist)
- ARL4C (ARF like GTPase 4C)
- PTGIS (prostaglandin I2 synthase)
- RGS2 (regulator of G protein signaling 2)
- BAMBI (BMP and activin membrane bound inhibitor)
- CCND2 (cyclin D2)
- SPRY2 (sprouty RTK signaling antagonist 2)
- SLC29A1 (solute carrier family 29 member 1 (Augustine blood group))
- GALNT2 (polypeptide N-acetylgalactosaminyltransferase 2)
- AMIGO2 (adhesion molecule with Ig like domain 2)
- SUCLG2 (succinate-CoA ligase GDP-forming subunit beta)
- TRIL (TLR4 interactor with leucine rich repeats)
- MYRF (myelin regulatory factor)
- BHLHE40 (basic helix-loop-helix family member e40)
- CCNB1 (cyclin B1)
- FLRT2 (fibronectin leucine rich transmembrane protein 2)
- MCOLN1 (mucolipin TRP cation channel 1)
- GZMB (granzyme B)
- ALDH7A1 (aldehyde dehydrogenase 7 family member A1)
- SPON1 (spondin 1)
- CCNF (cyclin F)
- NNMT (nicotinamide N-methyltransferase)
- RIN2 (Ras and Rab interactor 2)
- PRSS21 (serine protease 21)
- SOX4 (SRY-box transcription factor 4)
